Organism: Homo sapiens
Source: Enrichr library Disease Perturbations from GEO
Set type: genes differentially expressed in disease samples or models against controls
Resource: http://www.ncbi.nlm.nih.gov/geo/

Up-regulated or higher (203):
ADGRF1, AFDN, ANKRD20A11P, ANXA1, ARRDC3, ATOSA, BASP1-AS1, BCS1L, BEND7, BHLHE41, BIRC3, BTG2, C18ORF21, C9orf153, CACHD1, CCDC144CP, CD74, CD83, CDH1, CDH10, CEACAM1, CEACAM6, CEACAM7, CECR2, CFAP91,
CIART, CLCN5, CLDN1, CNFN, COLCA1, CSTA, CXCL1, CXCL17, CXCL2, CXCL8, CYTH1, DDA1, DEFB109B, EGR3, EHF, ELF3, ENPP2, EPCAM, EXPH5, F13A1, F3, FBXO32, FGD6, FKBP6, FLJ27255,
GABRB2, GABRP, GADD45B, GAGE8, GFRA2, GJB7, GREM1, GRIA4, H2AC16, H2AC17, H2BC12, H2BC3, H4C6, HCP5, HEXIM1, HLF, HOXA5, HPGD, HSPA1L, HSPA6, HSPB8, ICAM1, ID2, IER2, IL1RN,
IL2RG, ITGB8, KRT13, KRT15, KRT19, LCN2, LGR5, LINC00852, LOC100034248, LOC100129449, LOC100131860, LOC100134822, LOC100507388, LOC613037, LY6G6D, LY6K, MACC1, MAFF, MAL, MAL2, MIR147B, MIR181A2, MIR320C1, MMP7, MTUS1,
MUC21, NEDD4L, NEFM, NFKB1, NIPAL2, NIPAL3, NPIPA1, NPIPB3, NPIPB9, NPR3, NR1D1, OCLM, OCLN, OLFM4, PACRG, PDK4, PERP, PKD1P1, PLK2, PODXL, PPP1R13B, PPP1R9A, PRECSIT, PTN, RANBP10,
REL, REP15, RESF1, RNASE7, RND1, RNF128, RNU2-1, RPL21P44, RPL23AP32, S100A7, S100A8, S100A9, S100P, SAT1, SCARNA6, SCEL, SELE, SEMA3E, SIRT4, SLC35B4, SLC7A11, SLPI, SNORA30, SNORA36A, SNORA38B,
SNORA5A, SNORA75, SNORD115-24, SNORD14E, SNORD20, SNORD28, SNORD50A, SNORD57, SNORD60, SNORD62A, SNORD63, SNORD75, SNORD78, SNORD82, SOD2, SPINK5, SPRR2A, SPRR3, SQOR, STARD5, STX5, TADA2A, TEX38, TFPI2, THAP1,
TLE4, TMEM31, TMPRSS11B, TMPRSS11D, TMPRSS11E, TNFAIP3, TNFRSF10B, TNFSF10, TUBB2A, U2AF1L4, UBALD1, USP32P1, USP44, USPL1, VTRNA1-3, XAF1, YWHAH-AS1, ZNF136, ZNF165, ZNF180, ZNF257, ZNF30, ZNF350, ZNF487, ZNF502,
ZNF600, ZNF709, ZNF737

Down-regulated or lower (397):
FIG4, NXT2, ESYT1, CCDC3, ZDHHC21, PRKAR2A, TCTN3, UQCC2, SNORA41, BRCA1, BLM, CALHM5, SF3B5, DOCK11, NUDCD1, ADCY9, LOC285847, BCHE, CTDSPL, PAPSS2, RUMY1, CMPK1, CDH13, SNORD15A, GHITM,
ZNF124, TAGLN, DCLRE1A, FBN1, SUCLA2, RRM2, ENDOD1, USP32, COMMD10, MCTS1, KCNJ8, ATG5, CPS1, ECM2, DIPK1A, CDC45, C6orf89, RUBCNL, CHCHD2, TRERF1, ASPN, NAPEPLD, UEVLD, SLC35D4, NUF2,
PSMB5, RAB23, LOC286297, SVEP1, NNT, CLASP2, THBS2, LYVE1, SMIM30, ACTG2, CDK14, NOP10, POGLUT2, SMAP2, PSMA5, SPTSSB, NUP133, ATL3, SNORD113-4, NDC80, LINC01560, CYSLTR2, PRKAB2, BLZF1, TMEM74B,
TBCEL, MIPEP, CKAP2L, GPR180, PARD6G, SPTSSA, FARS2, MYOM2, KRCC1, PREPL, PHACTR4, PXYLP1, LOC100130713, LTBP1, GBP3, ADAMTS5, DIMT1, CCT3, INPP4B, RAD18, PPIC, SDHB, TMTC1, RGS10, BDH2,
NUP93, CLHC1, SNORD4A, COL14A1, BUB1B, MCM3, GAFA3, PDE1A, TAS2R50, PLEKHM3, PLPPR4, WDR3, DIAPH3, CEPT1, CAV1, SCP2, LINC01963, ALDH18A1, VPS25, MAD2L1, DET1, TMBIM4, ACTA2, UBXN2A, TMEM45A,
SNORD13, PSMB3, SLIT2, TENM3, CNTN4, TPD52, TNC, CA5B, CAPS2, KCNE4, PDZRN4, STEAP4, ACTA2-AS1, FLT1, LAMP5, LRRC32, BMP8A, ATP7A, LCMT1, NARS1, LYN, C12orf75, SORBS1, DCLK3, TSPAN12,
RNF14, HAS2, DYNLT1, LOX, OR51E2, SF3B6, TGFBI, VDAC3, EPHA5, SARS1, ARHGAP19, SNORA9, ACER3, AOC3, TRAPPC1, GABPB1, TMEM203, KIF3A, HSD17B10, DEPDC1B, CEP19, PBK, ABCC9, SLC16A7, ORMDL2,
POLR2D, SNORA24, ALG11, UBE2T, AVPR1A, MTHFD1, LRRC28, SNORD116-6, HPF1, KARS1, ZNF271P, PSD3, POGLUT3, SEC22C, ADGRB3, ADAMTSL3, EDIL3, HTR1F, PRKDC, DCPH1, CHMP5, PDE8B, GNB4, SLFN11, NUP37,
SEPTIN10, STX17, MRPL3, NUP43, SNORA56, SLC8A1, ZNF566, AKR1A1, EFL1P1, MTMR6, FAM81A, ELP4, SNORD59B, SERPINE1, TMEM230, ADCY10P1, DLGAP5, PHC3, SNORD51, COL21A1, HACD4, SPG21, PCMT1, PTPN13, NEDD1,
CFAP126, INTS13, ABCC4, KITLG, WDR41, ALDH1L2, INTS2, PPP1R3C, SULF1, LOC100132099, PSMA1, PDE5A, LGI2, HSPA13, FBN2, RNF144A, TMEM126A, GSTM1, EEF1AKMT1, RPS6KC1, STARD3NL, PDE3A, SLC35D2, DIO2, MARCHF5,
IRF2, MYH11, MRPS23, TMEM267, GBP2, CTBS, VBP1, NLGN1, TRMT61B, CNN1, ITGA9, CAV2, ZRANB3, RBMS3, PRL, PNPT1, CCNA2, SPPL2A, CHSY3, IFT25, SCARNA17, N4BP2, DPY30, SNORD13P1, MCM6,
SNX7, INPP1, CRYAB, SGTB, GEMIN6, EIF2B3, LINC01128, PDGFD, SNORA70F, POPDC1, STXBP4, CCP110, MAOB, IL33R, DHPS, ARF4, EIF4E2, RXYLT1, SMIM19, DCTN2, SLC33A1, CNTN1, C1orf198, SNORD4B, SNUPN,
TSPAN5, SERPINI1, NUP85, VGLL3, PARL, NDUFB5, COX14, TM6SF1, SRBD1, TRPC6, ARHGAP15, THADA, FAM151B, LMOD1, PPT1, ZNF512, LSM5, ALDH1A2, SYTL2, ZNF585B, SPC25, ADGRL3, RSU1, GPC6, HTATIP2,
ANOS1, UBE2F, OLFML1, RECQL, IDE, RPP40, FBXO43, IGIP, TRAPPC4, STOML2, CEP55, MLF1, THBS4, HDIP1, COPG1, TMEM14A, POLR1E, GPX8, H2BC14, ADAMTS19, TMEM218, KIF11, QRSL1, SNORA23, GUCY1B1,
ENO1, ABCD2, MRPL50, JRKL, SNORD6, ATAD5, SEMA6A, POLR3K, FKBP14, LOC388022, SNORD114-2, INS-IGF2, FPGT-TNNI3K, ROMO1, NAA20, CDC7, CIP2A, SHQ1, RTL8C, SNRPA1, MSRB3, RPP30, FHL5, ACOT9, IFT52,
PI15, MAP2, FBXO4, LSM6, OMA1, ARPC3, DHFR, NIP7, POLA1, WDR76, ZMYM1, COQ7, SNORD116-2, ANLN, KIF15, NUDT9, PRDX3, RYR2, MBNL3, IPO11, TNFAIP6, TMEM81

Set: polycystic ovary syndrome 11612 human GSE48301 sample 468
Study: GSE48301
